Silenced gene: ZNF549
Species: Homo sapiens
Database: CM4AI KOLF21J CRISPRi Gene Perturbation Atlas, Harmonizome

Up-regulated genes (249):
ABCA4, ACAD11, ACE2, ACR, AGL, AIRE, AJM1, AKR1C4, ALDH1L1, ANKS4B, ANO5, APLNR, AQP1, ARHGAP25, ARID4A, AVP, BDKRB2, BHLHA9, BTF3L4, BTG4, C19orf67, C19orf81, C1orf162, C1QL3, C8orf74,
CAB39L, CARNS1, CCDC24, CD209, CD300A, CDH17, CGRRF1, CH25H, CLDN14, CLEC4G, CLN3, CMTM5, CNBD2, COLGALT1, COXFA4L2, COXFA4L3, CRH, CRX, CSF1R, CSRP3, CTXND1, CX3CR1, CYP2E1, CYP3A4, CYP4F12,
DCXR, DMP1, DNAJC3, DNAJC5B, DNTTIP1, DQX1, DYNAP, EMP1, EPHA10, EPHB3, EQTN, ESRP2, FABP4, FAM114A1, FAM181B, FAM216B, FAM43B, FAP, FBXL16, FCMR, FGF22, FGF4, FGL1, FGL2, FITM1,
FMR1NB, FOXP2, FOXR1, FOXS1, FPR2, GABRB2, GBP4, GBX2, GH2, GLYAT, GPR33, GPR61, GPR62, GPR65, GPR85, GPRC5A, GRAP, GSTT2B, H2AC19, HAL, HAND1, HCRTR2, HES3, HIGD2B, HNF1A,
HSD17B13, HSPB7, HTR3A, IFI44, IFITM5, IHO1, IL12A, IL19, IL40, ILDR2, INCA1, IRS1, ITGBL1, JPH2, KCNA2, KCNG2, KCNK10, KDM8, KLHL11, LAMP3, LANCL3, LHX5, LRRC26, LSM4, LY96,
MAPK10, MAU2, MAX, MDFI, MEIS2, MESP1, MFAP4, MINDY4B, MISP, MLH1, MRPL54, MS4A15, MTNR1B, MUC21, MUC6, MYEOV, MYH8, MYO5A, MYOCOS, NEGR1, NEUROD4, NIM1K, NIPAL4, NKAPL, NOD2,
NSMCE3, OLIG3, OR2AG1, OR2AT4, OR6C75, OSR1, P2RX2, PAG1, PATE4, PBOV1, PCBD1, PCDHA2, PCDHA3, PCDHA7, PCDHB10, PCDHB11, PCDHB13, PCDHB9, PCDHGB2, PCDHGB4, PDC, PDCD1LG2, PF4V1, PLA2G4D, PLAAT2,
PLAC8L1, POU3F1, POU3F2, PPP1R3G, PPP3CB, PPP4R4, PRB4, PSG8, PSPC1, PXT1, RAB7B, RABGEF1, RAP2B, RASA4, RET, RFPL3, RRAD, RTN4RL1, SELPLG, SERTM1, SHBG, SHC2, SIX2, SLC12A3, SLC35G6,
SLC46A3, SLC66A1, SLC6A4, SLITRK1, SLTM, SLX1B, SMCO3, SOWAHB, SPATA22, SPDEF, SPDYC, SPDYE11, SPINK9, SRD5A2, SRGN, SSC5D, SSTR3, ST18, TAAR1, TAPBPL, TBC1D26, TGM1, THTPA, TLDC2, TM4SF20,
TMEM132C, TMEM204, TMEM273, TNFRSF18, TNFRSF19, TOMM20L, TOMT, TPSD1, TRAPPC9, TREX2, TRHR, TRIM67, TRPC7, TTLL8, TXLNB, UMOD, WNT8B, ZFAND2B, ZNF132, ZNF35, ZNF425, ZNF648, ZNF69, ZNF816
